# BAY1125976_HepG2/C3A

Organism: Homo sapiens
Source: Harmonizome dataset Tahoe Therapeutics Tahoe 100M Perturbation Atlas
Set type: drug perturbation
Association: gene-drug perturbation associations by differential expression of gene following drug perturbation
Measurement: gene expression by RNA-seq

BAY1125976 perturbation in HepG2/C3A cell line (Tahoe Therapeutics)

Increased expression (100):
DSPP, MYH9, ERRFI1, HSP90AB1, C3, BNIP3, RPL3, HIVEP2, STAT1, PLOD2, PPP1R15A, NPM1, TF, EIF2AK2, SLC41A2, RPS12, KYNU, ANKRD12, IGFBP1, VCL, PLIN2, CCL20, HSP90AA1, USP47, HSPA1A,
JAK1, EEF1A1, VEGFA, RPS2, RPL21, TNIP1, SET, KMT2C, CRY1, DNAJB1, RPL37A, DTNA, OPTN, PTP4A1, RPS15A, DNAJC12, KLF10, RIGI, ATF4, DIAPH1, AFDN, RPS18, RPS7, RPL17-C18orf32, NFKB1,
AKAP13, NFE2L1, TNFAIP3, DSCAM, ATP2B1, GBE1, GPBP1, STC2, NRIP1, ARHGAP9, NFKBIA, SIK3, CLIC4, KMT5B, JMY, FILIP1L, FAM13A, ADAR, EFNA5, HSPA1B, SAMD4A, BIRC3, ADAM17, EIF3A, ITGB1,
TMF1, CUL3, DYRK1A, PNN, PAPOLA, DDIT4, SRRM1, FOSL2, DNAJC5, CCDC6, ALPK2, RPL26, FHL2, RASA2, RAD23B, NR3C1, HBS1L, BRD2, TARS1, GLIS3, PRELID2, RNF213, UGT2B7, EPSTI1, SRRM2

Decreased expression (100):
- SERPINE1 (serpin family E member 1)
- SERPINA1 (serpin family A member 1)
- AKAP12 (A-kinase anchoring protein 12)
- GMDS (GDP-mannose 4,6-dehydratase)
- RERE (arginine-glutamic acid dipeptide repeats)
- GPC3 (glypican 3)
- EHBP1 (EH domain binding protein 1)
- APOB (apolipoprotein B)
- IGF2 (insulin like growth factor 2)
- TM4SF1 (transmembrane 4 L six family member 1)
- GAPDH (glyceraldehyde-3-phosphate dehydrogenase)
- MAML2 (mastermind like transcriptional coactivator 2)
- APOA2 (apolipoprotein A2)
- FBF1 (Fas binding factor 1)
- ACSL4 (acyl-CoA synthetase long chain family member 4)
- ITGA2 (integrin subunit alpha 2)
- TIMP1 (TIMP metallopeptidase inhibitor 1)
- SERPINA3 (serpin family A member 3)
- FRMD5 (FERM domain containing 5)
- DCBLD2 (discoidin, CUB and LCCL domain containing 2)
- TBC1D8 (TBC1 domain family member 8)
- NKD1 (NKD inhibitor of Wnt signaling pathway 1)
- NHSL1 (NHS like 1)
- EML4 (EMAP like 4)
- SLC38A2 (solute carrier family 38 member 2)
- FTL (ferritin light chain)
- TPT1 (tumor protein, translationally-controlled 1)
- RASGRF2 (Ras protein specific guanine nucleotide releasing factor 2)
- PLCB1 (phospholipase C beta 1)
- FN1 (fibronectin 1)
- MAGI2 (membrane associated guanylate kinase, WW and PDZ domain containing 2)
- UBC (ubiquitin C)
- CNKSR3 (CNKSR family member 3)
- DOCK4 (dedicator of cytokinesis 4)
- ELL2 (elongation factor for RNA polymerase II 2)
- PTPRN2 (protein tyrosine phosphatase receptor type N2)
- A2M (alpha-2-macroglobulin)
- RPS27A (ribosomal protein S27a)
- ITGA1 (integrin subunit alpha 1)
- TFPI (tissue factor pathway inhibitor)
- TRIM26 (tripartite motif containing 26)
- ZMYND8 (zinc finger MYND-type containing 8)
- RPS24 (ribosomal protein S24)
- GNAS (GNAS complex locus)
- CTSB (cathepsin B)
- PITPNC1 (phosphatidylinositol transfer protein cytoplasmic 1)
- ROCK2 (Rho associated coiled-coil containing protein kinase 2)
- SNTB1 (syntrophin beta 1)
- IGF1R (insulin like growth factor 1 receptor)
- ASAP2 (ArfGAP with SH3 domain, ankyrin repeat and PH domain 2)
- HSPA5 (heat shock protein family A (Hsp70) member 5)
- TMEM123 (transmembrane protein 123)
- MKLN1 (muskelin 1)
- ASPH (aspartate beta-hydroxylase)
- EPAS1 (endothelial PAS domain protein 1)
- OSBPL10 (oxysterol binding protein like 10)
- APOE (apolipoprotein E)
- SCD (stearoyl-CoA desaturase)
- ZFHX3 (zinc finger homeobox 3)
- ABTB3 (ankyrin repeat and BTB domain containing 3)
- ACSL3 (acyl-CoA synthetase long chain family member 3)
- FARP1 (FERM, ARH/RhoGEF and pleckstrin domain protein 1)
- AGO2 (argonaute RISC catalytic component 2)
- FMNL2 (formin like 2)
- RAI14 (retinoic acid induced 14)
- MAP4K4 (mitogen-activated protein kinase kinase kinase kinase 4)
- GK (glycerol kinase)
- PARD3 (par-3 family cell polarity regulator)
- HMGA1 (high mobility group AT-hook 1)
- PTTG1IP (PTTG1 interacting protein)
- ARL6IP1 (ARL6 interacting reticulophagy regulator 1)
- STK39 (serine/threonine kinase 39)
- ATXN1 (ataxin 1)
- IER3 (immediate early response 3)
- MSI2 (musashi RNA binding protein 2)
- RAPGEF5 (Rap guanine nucleotide exchange factor 5)
- RPL35A (ribosomal protein L35a)
- NPAS2 (neuronal PAS domain protein 2)
- RPL34 (ribosomal protein L34)
- ZBTB20 (zinc finger and BTB domain containing 20)
- SESTD1 (SEC14 and spectrin domain containing 1)
- AFF1 (ALF transcription elongation factor 1)
- OSMR (oncostatin M receptor)
- RPL11 (ribosomal protein L11)
- SRGAP1 (SLIT-ROBO Rho GTPase activating protein 1)
- UBE2D2 (ubiquitin conjugating enzyme E2 D2)
- USP34 (ubiquitin specific peptidase 34)
- LYZ (lysozyme)
- GDF15 (growth differentiation factor 15)
- ATP10A (ATPase phospholipid transporting 10A (putative))
- SDC4 (syndecan 4)
- ZFAND3 (zinc finger AN1-type containing 3)
- ITPR2 (inositol 1,4,5-trisphosphate receptor type 2)
- GLG1 (golgi glycoprotein 1)
- CP (ceruloplasmin)
- VMP1 (vacuole membrane protein 1)
- DOCK5 (dedicator of cytokinesis 5)
- RPLP1 (ribosomal protein lateral stalk subunit P1)
- MALRD1 (MAM and LDL receptor class A domain containing 1)
- BCL2L1 (BCL2 like 1)
